Experiment: NFE2L2 KO MOUSE GSE48879 CREEDSID GENE 2834 UP
Species: Mus musculus (genes given as human orthologs)
Database: ChEA3 benchmark signatures
Content: genes that go up after a single transcription factor is knocked out, knocked down or overexpressed (GEO study)

Genes (235):
MAST3, CXCL9, TBCEL, USP28, CPNE4, SLCO2B1, SAMD9L, KLHL17, PER2, KLF15, RNASE4, C2, CTSL, HPGD, ERRFI1, UAP1, SCARF2, DNAJC6, PER1, NAT1, ITPRID2, GDI2, CAPRIN1, GPAT2, CCDC66,
SLC2A2, TBC1D14, PIGA, TYW3, SMPDL3A, SUSD3, ACSM3, ACMSD, ILDR2, AGTR1, TLK1, ATXN7L2, DLAT, RMND1, STAT1, CYRIA, VPS41, ABCD3, MIA2, ACSM5, CCNY, HMGCS2, SPPL2A, RERG, NR1I2,
VEPH1, ECM1, ELOA, TRIM63, CYP24A1, CLIC6, CAVIN2, MAP10, LBR, PDS5B, KYNU, ITPK1, SLC22A5, PKIA, SLC7A8, CTNNBIP1, FAM151A, GNA14, XPNPEP1, RNA28S5, CLIC5, MCCC2, IL22RA1, DUSP1, RARRES2,
BNIP3L, ZHX3, SULT1C2, GOPC, GPR88, SLC17A3, TSKU, NOX4, CAPN7, BTBD2, SPIN1, RASD2, TLDC2, TMEM64, DDIT3, GNA12, POLR3E, EIF4G2, TRIM23, PSME4, NOCT, PRAMEF8, FBXL17, ALAS1, CAPN6,
THBD, SH3BP2, SLC25A25, WNK1, BAAT, RBM45, MET, MCOLN3, GALNT3, CXCL1, CEBPB, TRIL, MAPK9, SLC51A, USP8, KIFAP3, ITPRIP, SLC39A9, DHX36, RSRC2, TXNDC5, INPP5D, OLFML1, PLK3, HSPA8,
HSD11B1, GDF10, ITGB6, TMEM108, RLF, XXYLT1, CCN2, OPA1, CCNG1, INSC, GPT2, SLC33A1, ODC1, KL, IGFALS, SEC23A, IGFBP3, COL14A1, SLA, TSPAN2, LZTR1, PPP2R3A, TNFAIP8, ORC3, RNF169,
SLC28A1, LRPPRC, ARRDC2, IRS2, FRMD4B, TBC1D23, OLFML3, FANCD2OS, TFRC, ARL5A, PRELP, PITPNC1, HSPA2, TMEM169, KCNJ1, KIF20B, AASS, OGN, SUB1, DUSP28, NOSTRIN, ACAA2, GJA1, XPOT, RPL7A,
GABRB3, SGK1, ITCH, SLC10A6, SBK1, CCL5, RGCC, ID1, DPEP1, PODXL, ARHGEF3, TXNIP, SLC5A2, GPALPP1, IDH1, MAS1, SUPV3L1, LRIG1, LRRN1, EZH1, PDZRN3, PDK4, SARDH, DGKD, BBS9,
SEPTIN11, ACSS1, CIART, CPM, IGFBP5, SLC5A12, NPHS2, DCLRE1B, COG6, ELOVL2, ADRA2B, C1QTNF2, LPAR3, ACER2, ASTN1, TDRD7, SLC46A3, NXT2, HERPUD1, ADAMTS9, HSD3B2, USP2, B4GALT5, ZFYVE16, NAT2,
APLNR, RGL1, ZFP36, HERC2, CAP1, SNAI2, KLHL32, TOM1, HTRA4, SEPHS1
